Organism: Homo sapiens
Source: Harmonizome dataset LINCS L1000 CMAP Signatures of Differentially Expressed Genes for Small Molecules
Set type: small molecule perturbation
Association: gene-small molecule associations by differential expression of gene following small molecule perturbation
Measurement: gene expression by L1000 assay

Increased expression (29):
- 1060P11.3
- ADD3 (adducin 3)
- ALOX5 (arachidonate 5-lipoxygenase)
- ARHGAP29 (Rho GTPase activating protein 29)
- C3 (complement C3)
- CCN2 (cellular communication network factor 2)
- CELSR2 (cadherin EGF LAG seven-pass G-type receptor 2)
- CFB (complement factor B)
- CSGALNACT1 (chondroitin sulfate N-acetylgalactosaminyltransferase 1)
- GBP2 (guanylate binding protein 2)
- HHEX (hematopoietically expressed homeobox)
- KLHL24 (kelch like family member 24)
- KRT23 (keratin 23)
- LRIG1 (leucine rich repeats and immunoglobulin like domains 1)
- MAGEA3 (MAGE family member A3)
- MAGEA6 (MAGE family member A6)
- MTUS1 (microtubule associated scaffold protein 1)
- NEBL (nebulette)
- NNMT (nicotinamide N-methyltransferase)
- PTPRC (protein tyrosine phosphatase receptor type C)
- SOD2 (superoxide dismutase 2)
- TACSTD2 (tumor associated calcium signal transducer 2)
- TARP (TCR gamma alternate reading frame protein)
- TF (transferrin)
- TIPARP (TCDD inducible poly(ADP-ribose) polymerase)
- TNFSF10 (TNF superfamily member 10)
- TPD52L1 (TPD52 like 1)
- TRIM38 (tripartite motif containing 38)
- WIPI1 (WD repeat domain, phosphoinositide interacting 1)

Decreased expression (14):
TUBB2B, SRSF7, G0S2, BCL2A1, MAP1B, CCND1, TLCD3A, PLCB3, LPL, PPP2R3C, RAMP1, TUBB2A, AP2B1, SLC16A3

Gene set: BRD-K08589866_OSI-906_HCC515_6.0_h_10.0_um
